Organism: Homo sapiens
Source: Harmonizome dataset LINCS L1000 CMAP Chemical Perturbation Consensus Signatures
Set type: small molecule perturbation
Association: gene-small molecule associations by differential expression of gene following small molecule perturbation
Measurement: gene expression by L1000 assay

Increased expression (187):
TENM4, TRIM31, RPIA, ABHD2, TBX6, NKAPD1, EDNRA, PRMT7, MYLK3, GCFC2, SIX1, BCL7A, UTP14A, TM9SF4, POGLUT2, ATP9A, LZTFL1, MXRA7, MAN2C1, RARB, IL32, PPFIBP2, ZNF148, CD3D, TSSC4,
PCGF2, CPPED1, ERAL1, GOLIM4, LSM5, GRK3, RALA, GNA15, PLEKHF1, POFUT1, CEACAM5, ASXL1, ALPI, OXCT1, CD1D, PKNOX2, TACC2, FGF17, NSG2, ENDOD1, KYAT1, CPS1, GSS, SFXN3, DNASE1,
CLDN3, GPR35, NUP93, NACC2, IFNAR2, TRAT1, PELP1, CLU, TMEM100, F7, TLR5, HCFC1R1, ABCA3, DYNC2I1, CFTR, WSB1, SMURF1, DYNC2LI1, HOXB5, CACNA1S, PTPN6, BCL2L1, SF3A2, XAB2, PPP4R2,
PGAP2, LILRP2, XAF1, RALY, RFXANK, CUL5, OLFML1, RABEP2, NT5M, COL4A3, ACADL, NSMF, CD1C, CAMKK2, MCUR1, S1PR4, RIMBP2, VWF, ATF7, GRIA4, GZMM, NYNRIN, TMCC1, MAPK8IP3, STUB1,
TNF, CLOCK, NTHL1, SLC52A1, CD247, SEC31B, WNT11, NNMT, HBB, RPH3A, HTR3A, PNPO, ETS2, GRAP2, VPS51, FBXL15, SYT17, KRT18, MTF2, NUAK1, CFP, NTM, RALGDS, BPGM, TBC1D8B,
SULF1, EIF3G, H2AX, DDB2, FPGS, IFT38, FBXW4P1, APOBEC1, FAM110B, RAB6B, ACKR3, FRAT1, MSL2, SMARCD3, SLC25A15, COL5A1, ATP6V0A4, TMEM131L, VPS16, LTBP4, ZBTB20, SPTB, LATS1, TRIM8, E4F1,
PGLS, BRD9, LIMA1, EXOSC10, CCDC22, USP19, KLF13, WSCD1, MSLN, COX11, ICAM2, ZNF606, VSX1, GPKOW, ARHGEF10L, SLC12A7, CLDN4, TBCD, GALNT6, HCRT, RHBG, ADCK2, APC2, PCDHGA3, ELF3,
LSM14A, LRP6, ZNF423, STARD7, NR2C1, FMO3, SULT1A2, TYMP, ASAP2, RNLS, GPRC5C, TFCP2

Decreased expression (249):
MSRA SLC13A3 HAO2 SOX10 SRP14 SERPINB10 UMOD LGMN AQP2 USP29 IVNS1ABP STOM SLC22A8 CUBN GLS2 ADGRA3 MPC2 RFPL1S RALB SLC22A6 RER1 USP2 HBE1 PTH1R SPG21
ZER1 BAHD1 CPM FKBP2 ALKBH1 HAX1 MMADHC GHITM SLC12A1 CEBPD GPR37 SEC23B CAV1 CYP19A1 LIAS KCNMB1 LALBA COL4A6 RHOA SERF2 SNAP23 NCK2 STAT3 SFRP1 YBX1
TMEM134 GGH MYO5A ZNF215 TDP2 RGS20 KCNN2 NDUFAF1 PLP1 FRYL DCTD CTLA4 RAP1A RAB3GAP1 KRT10 TMEM144 FOXE3 GTF2A2 ATP4B NECAB2 LRRC59 ANKS1B SEC61B PTAFR INHA
PHEX GNS EHD4 PCBP1 DUSP11 HLA-E DPYS ZNF207 FMO1 BNIP2 RTL8A HSPA4 CFLAR ACOT13 CYP27B1 NOP10 SLC6A16 LIPF SPCS1 FAM153A SLC7A11 ACTR2 HPGD TJP1 RAC2
CMA1 SEC13 RASA1 ENPP2 SLC22A11 MRPL18 IARS1 UFC1 ROPN1B DBT ULBP2 TYRO3 NDUFB4 PIGC SLC3A2 CBLIF MOBP SH3BGRL CRYBB1 CLIC4 AK4 FBXW11 CDKN1C GRM2 TEX2
MYO9A RFC1 P3H2 PAQR5 OR12D3 SLC5A2 MDH1 TSPAN13 SERPINB2 PIGB GFRA4 PIK3R3 DHFR LAMTOR5 CRYAA AP3B1 ARPC3 TMEM258 RAD51 CD59 ARSB RALYL SLC5A12 ZNF814 UQCRQ
TMED10 SH3GLB1 DNAJA1 NOX3 SLC25A3 AARS1 RAB1A CRISP2 MC4R SEMA3A LHFPL2 PGGT1B WASHC5 DNAJB9 NOCT BCHE SMAD5 ORC1 CPEB1 KNTC1 STXBP5L CDC37L1 IFNB1 ARSF ADAM20
LRIF1 FKRP RFPL3 VKORC1 EMC7 ADCY10 KMO EIF4H TADA2A MOCS2 PLEKHA2 YIPF5 MOG PRDM1 GIPR MTMR4 WNK1 CRCP ADRA1D ATP5PD WDHD1 OCRL NDUFB6 UBXN2B PPCS
CEP15 STAT2 CNPY2 MRPL36 EIF3J OAZ1 MIA ITGA10 STARD8 SLC35E2B EFCAB11 TMEM14B RLBP1 IVD CADM3-AS1 WDR26 DEF8 SOX3 SSX7 GLI3 STRAP SRP9 GRK4 SQLE PPP2CA
ALDH8A1 PTPRO COL4A5 SLC30A3 GPR85 CSDE1 LRIG2 PADI2 PRND CNTRL SLC25A5 KCNK3 PTP4A1 NPR3 NUDT11 MGLL ARF4 XIAP APH1B ALAD CDC6 DHRS9 AFF4 FCMR

Set: BRD-K10684867
